# CPC012 PC3 24H-t7765-10.0

Organism: Homo sapiens
Source: Enrichr library LINCS L1000 Chem Pert
Set type: genes differentially expressed after treatment with a drug or compound
Resource: https://clue.io/

Up-regulated or higher (56):
CCL25, IMPG1, ANP32A, ATP11B, RBM15B, CBLL1, UBQLN2, KIF5C, RPA2, ASRGL1, HSD17B11, CFAP410, SNCA, TOPBP1, ACTG1, ACVR1B, CHST5, TPM1, AKR1A1, MARS1, UNC93B1, RRP8, CDHR1, CACNG4, C1orf56,
ADH5, ACP1, GRID2, CYP2W1, CRY2, KCNMA1, C5, ERLIN1, PRKAG2, NR0B2, WFDC8, ABHD4, CEP76, NCAM1, HAVCR1, ENSA, NOSIP, ACSF2, DAPK1, SGF29, FRS3, CPD, FSCN1, CNTN1, DNAJB4,
JUN, CRTAP, BRD3OS, EPN2, MAIP1, DCAF10

Down-regulated or lower (44):
BAD, ANXA5, CRYBB1, ST6GALNAC2, FKBP1A, EML3, CADM4, ASB1, CNOT4, CD84, APBB2, CALY, MYO1F, INPP1, HLA-DMA, DEGS1, RAI14, OXCT1, RTL10, GRK3, ATP6V1D, ACTR5, DNAJC1, CPNE6, DDX3Y,
KIFBP, PSME2, DAXX, STAT5B, BABAM2, ZC2HC1C, STK25, GAPDH, AURKA, CD86, AP1M2, EGFL6, ZNF91, CLDN7, SPAG7, CALR, LYRM1, IGFBP6, CCDC92
